# CPC018 NPC 24H-ch 55-10.0

Organism: Homo sapiens
Source: Enrichr library LINCS L1000 Chem Pert
Set type: genes differentially expressed after treatment with a drug or compound
Resource: https://clue.io/

Up-regulated or higher (38):
- BLK (BLK proto-oncogene, Src family tyrosine kinase)
- HSPA13 (heat shock protein family A (Hsp70) member 13)
- ASGR2 (asialoglycoprotein receptor 2)
- LMX1B (LIM homeobox transcription factor 1 beta)
- KRT84 (keratin 84)
- KAZALD1 (Kazal type serine peptidase inhibitor domain 1)
- ALDH3A2 (aldehyde dehydrogenase 3 family member A2)
- STK10 (serine/threonine kinase 10)
- PTK2B (protein tyrosine kinase 2 beta)
- HNRNPL (heterogeneous nuclear ribonucleoprotein L)
- EFCAB11 (EF-hand calcium binding domain 11)
- BNIP3L (BCL2 interacting protein 3 like)
- TGM2 (transglutaminase 2)
- ADAMTS7 (ADAM metallopeptidase with thrombospondin type 1 motif 7)
- GPD2 (glycerol-3-phosphate dehydrogenase 2)
- KRT5 (keratin 5)
- CYP39A1 (cytochrome P450 family 39 subfamily A member 1)
- GAR1 (GAR1 ribonucleoprotein)
- ITCH (itchy E3 ubiquitin protein ligase)
- SLC3A2 (solute carrier family 3 member 2)
- HCG4B (HLA complex group 4B)
- GNPDA1 (glucosamine-6-phosphate deaminase 1)
- BHLHE40 (basic helix-loop-helix family member e40)
- NOLC1 (nucleolar and coiled-body phosphoprotein 1)
- QKI (QKI, KH domain containing RNA binding)
- IQGAP1 (IQ motif containing GTPase activating protein 1)
- KCNK7 (potassium two pore domain channel subfamily K member 7)
- CCN2 (cellular communication network factor 2)
- DPY19L2P2 (DPY19L2 pseudogene 2)
- TJP1 (tight junction protein 1)
- KNOP1 (lysine rich nucleolar protein 1)
- TMCO1 (transmembrane and coiled-coil domains 1)
- EPAS1 (endothelial PAS domain protein 1)
- CBLL1 (Cbl proto-oncogene like 1)
- SNX13 (sorting nexin 13)
- TRIM2 (tripartite motif containing 2)
- WWC2 (WW and C2 domain containing 2)
- SMC1A (structural maintenance of chromosomes 1A)

Down-regulated or lower (26):
- ADAMTS8 (ADAM metallopeptidase with thrombospondin type 1 motif 8)
- AKT1 (AKT serine/threonine kinase 1)
- ALG12 (ALG12 alpha-1,6-mannosyltransferase)
- ASPN (asporin)
- BECN1 (beclin 1)
- BTF3P11 (basic transcription factor 3 pseudogene 11)
- BZW1 (basic leucine zipper and W2 domains 1)
- CCDC59 (coiled-coil domain containing 59)
- CCND2 (cyclin D2)
- CDK17 (cyclin dependent kinase 17)
- CLCNKB (chloride voltage-gated channel Kb)
- DDX27 (DEAD-box helicase 27)
- DPYSL4 (dihydropyrimidinase like 4)
- GAPDH (glyceraldehyde-3-phosphate dehydrogenase)
- GJB5 (gap junction protein beta 5)
- GOLGB1 (golgin B1)
- IARS2 (isoleucyl-tRNA synthetase 2, mitochondrial)
- IFNA2 (interferon alpha 2)
- IL6ST (interleukin 6 cytokine family signal transducer)
- INF2 (inverted formin 2)
- IQCH (IQ motif containing H)
- KAZN (kazrin, periplakin interacting protein)
- KIF17 (kinesin family member 17)
- MRPL24 (mitochondrial ribosomal protein L24)
- PDPK1 (3-phosphoinositide dependent protein kinase 1)
- SNHG20 (small nucleolar RNA host gene 20)
